Gene list: CPC006 HA1E 24H-tamoxifen citrate-28.39
Species: Homo sapiens
Database: Enrichr library LINCS L1000 Chem Pert
Set type: genes differentially expressed after treatment with a drug or compound
Resource: https://clue.io/

Up-regulated or higher (77):
- CALY (calcyon neuron specific vesicular protein)
- ZNF783 (zinc finger protein 783)
- DYRK2 (dual specificity tyrosine phosphorylation regulated kinase 2)
- ZNF79 (zinc finger protein 79)
- APOE (apolipoprotein E)
- AKT3 (AKT serine/threonine kinase 3)
- CHRDL1 (chordin like 1)
- AOX1 (aldehyde oxidase 1)
- PMAIP1 (phorbol-12-myristate-13-acetate-induced protein 1)
- GMNN (geminin DNA replication inhibitor)
- CROCCP3 (CROCC pseudogene 3)
- COPS8 (COP9 signalosome subunit 8)
- NRSN2 (neurensin 2)
- EN1 (engrailed homeobox 1)
- GUCY1B1 (guanylate cyclase 1 soluble subunit beta 1)
- CIZ1 (CDKN1A interacting zinc finger protein 1)
- GNB5 (G protein subunit beta 5)
- ACOX1 (acyl-CoA oxidase 1)
- CDS2 (CDP-diacylglycerol synthase 2)
- EP400 (E1A binding protein p400)
- GPR12 (G protein-coupled receptor 12)
- CLTA (clathrin light chain A)
- IGF1R (insulin like growth factor 1 receptor)
- CA12 (carbonic anhydrase 12)
- ACTL7A (actin like 7A)
- ABI2 (abl interactor 2)
- COL1A1 (collagen type I alpha 1 chain)
- BHLHE40 (basic helix-loop-helix family member e40)
- CFAP45 (cilia and flagella associated protein 45)
- CRISP3 (cysteine rich secretory protein 3)
- MSH6 (mutS homolog 6)
- DHRS12 (dehydrogenase/reductase 12)
- ARHGAP35 (Rho GTPase activating protein 35)
- CHMP2B (charged multivesicular body protein 2B)
- LILRB3 (leukocyte immunoglobulin like receptor B3)
- ZNHIT6 (zinc finger HIT-type containing 6)
- NOTCH1 (notch receptor 1)
- CDK2 (cyclin dependent kinase 2)
- SMC1A (structural maintenance of chromosomes 1A)
- ZNHIT3 (zinc finger HIT-type containing 3)
- KAZALD1 (Kazal type serine peptidase inhibitor domain 1)
- CRISP1 (cysteine rich secretory protein 1)
- CDK4 (cyclin dependent kinase 4)
- ZNHIT2 (zinc finger HIT-type containing 2)
- ARHGAP33 (Rho GTPase activating protein 33)
- NRTN (neurturin)
- CASP6 (caspase 6)
- GNA15 (G protein subunit alpha 15)
- CR2 (complement C3d receptor 2)
- APOOL (apolipoprotein O like)
- CDK13 (cyclin dependent kinase 13)
- PCM1 (pericentriolar material 1)
- GTPBP8 (GTP binding protein 8)
- ZNF787 (zinc finger protein 787)
- ARIH1 (ariadne RBR E3 ubiquitin protein ligase 1)
- CD163 (CD163 molecule)
- RPL39L (ribosomal protein L39 like)
- GABRR2 (gamma-aminobutyric acid type A receptor subunit rho2)
- CTF1 (cardiotrophin 1)
- KCNK15 (potassium two pore domain channel subfamily K member 15)
- FZD9 (frizzled class receptor 9)
- CCDC144A (coiled-coil domain containing 144A)
- ABL1 (ABL proto-oncogene 1, non-receptor tyrosine kinase)
- CRK (CRK proto-oncogene, adaptor protein)
- CACYBP (calcyclin binding protein)
- CLPX (caseinolytic mitochondrial matrix peptidase chaperone subunit X)
- PLS1 (plastin 1)
- DLGAP4 (DLG associated protein 4)
- CHRND (cholinergic receptor nicotinic delta subunit)
- ALG12 (ALG12 alpha-1,6-mannosyltransferase)
- NAXD (NAD(P)HX dehydratase)
- ZNF329 (zinc finger protein 329)
- INVS (inversin)
- GTF2E2 (general transcription factor IIE subunit 2)
- DNAJC9 (DnaJ heat shock protein family (Hsp40) member C9)
- ARHGAP28 (Rho GTPase activating protein 28)
- HFE (homeostatic iron regulator)

Down-regulated or lower (38):
- AASS (aminoadipate-semialdehyde synthase)
- ABCB6 (ATP binding cassette subfamily B member 6 (LAN blood group))
- ADCY2 (adenylate cyclase 2)
- AKT1 (AKT serine/threonine kinase 1)
- AMACR (alpha-methylacyl-CoA racemase)
- ANKRA2 (ankyrin repeat family A member 2)
- AP3D1 (adaptor related protein complex 3 subunit delta 1)
- ARID5B (AT-rich interaction domain 5B)
- ARL4C (ARF like GTPase 4C)
- BNC2 (basonuclin zinc finger protein 2)
- CEP85 (centrosomal protein 85)
- CLDN7 (claudin 7)
- CMKLR1 (chemerin chemokine-like receptor 1)
- COPZ2 (coat protein complex I subunit zeta 2)
- DHRS7 (dehydrogenase/reductase 7)
- DNAH17 (dynein axonemal heavy chain 17)
- EIF3M (eukaryotic translation initiation factor 3 subunit M)
- EIF4E2 (eukaryotic translation initiation factor 4E family member 2)
- EPHA3 (EPH receptor A3)
- F7 (coagulation factor VII)
- GNAQ (G protein subunit alpha q)
- GPR63 (G protein-coupled receptor 63)
- HADHA (hydroxyacyl-CoA dehydrogenase trifunctional multienzyme complex subunit alpha)
- KCTD5 (potassium channel tetramerization domain containing 5)
- LAMC3 (laminin subunit gamma 3)
- PSMC4 (proteasome 26S subunit, ATPase 4)
- RETREG2 (reticulophagy regulator family member 2)
- REX1BD (required for excision 1-B domain containing)
- RGS2 (regulator of G protein signaling 2)
- SLC5A6 (solute carrier family 5 member 6)
- SSBP2 (single stranded DNA binding protein 2)
- STAMBP (STAM binding protein)
- TSKU (tsukushi, small leucine rich proteoglycan)
- TSPAN3 (tetraspanin 3)
- URI1 (URI1 prefoldin like chaperone)
- WSB2 (WD repeat and SOCS box containing 2)
- XBP1 (X-box binding protein 1)
- YJU2 (YJU2 splicing factor homolog)
